Organism: Homo sapiens
Source: CM4AI KOLF21J CRISPRi Gene Perturbation Atlas, Harmonizome

Up-regulated genes (216):
GON7 SLC25A34 FZD1 CDC42EP5 BIRC3 CHRNB3 KPNB1 LAT2 CXorf65 FGL2 FCGR3B EMC10 ART5 MOBP KIAA1755 LRIF1 MUC3A NOTCH2NLA MPZL1 FITM1 WHAMM LITAFD GPR55 GATA2 OR51M1
COX6A2 SCNN1G NMUR1 ITGAX PROX2 NR2F1 DTD2 OCM LOC124903317 SPP2 SPATA31H1 LHFPL7 HES1 FAM120C SMCO3 TDRKH GUCY2F C6orf118 GPR75 WFDC10A FOXG1 ADORA2B LPO HMGCS1 MS4A13
ABHD16B NOD2 NTMT1 CARD6 ZNF611 SLAMF6 TGM7 CD93 PSMA4 CSF1R VCX3A PABPC1L2A NR4A3 SLC25A31 IFIT2 AWAT1 COPA TMEM184A SLC44A5 HASPIN SLC38A12 OR52P1 CTSF FAP SEC62
NDRG1 SIX2 CD8B2 DOK7 NEXMIF CABS1 KIAA0408 NPPC QRFP TRPM5 RSBN1L STK17A PIR FGF1 BCAP29 FAIM2 TMEM72 P4HA2 OTUD3 SPNS3 RHCG REELD1 SCGB1A1 GATA3 TYRP1
CCL27 CHCT1 PDF UBE2R2 LRRC63 PSORS1C2 TMPPE TMIGD2 SLC17A6 FDPS XKR3 FFAR2 SLC25A27 NUGGC HOXC13 ACAT1 SLC26A4 C3orf80 LGALS3BP CPO MYC CRX DKK1 ENTPD8 OTOP1
TF CLDN34 SSR1 SLC6A19 SETSIP OOSP1 TCP11L2 C20orf202 FAM117B MMP12 CLPS TKTL1 RPE65 MUC5B TAS2R46 ASB10 DPRX PYHIN1 ARHGAP36 KCNK9 FNDC1 RNF151 GJB3 MINDY4 DUSP10
FOLR1 PRR18 CFAP161 IDI2 TSPAN32 CD300E CAVIN2 AMHR2 SLC2A11 CRIP1 TRIM15 ARHGEF11 LSM8 ELOVL3 KRT15 TMEM176A CTSH CRYBB2 CSRP3 RAB21 AGTR1 ZNF672 SMYD1 SULT1B1 SYT17
FNDC9 AVPR2 CARD16 PPIB ZNF665 COPG2 ACP5 ARHGEF33 DCAF4L1 BTNL9 FPR3 C2CD4B CNTN6 ZNF780A LMAN1 SPINK9 OSTN CHRM4 OR6B3 PCDHGC4 FBXO47 TPPP3 CD300LG L3MBTL2 GINS1
SLC4A9 HBG2 SEC13 TACR2 C1QL3 NOTUM MYZAP DDX43 MCCD1 TAS2R13 AJM1 ADAM20 ZAR1 PPP1R27 SAMD11 AKR7A3

Silenced gene: TMED9
